BRD-K28008176
Homo sapiens, Harmonizome dataset LINCS L1000 CMAP Chemical Perturbation Consensus Signatures

Set type: small molecule perturbation
Association: gene-small molecule associations by differential expression of gene following small molecule perturbation
Measurement: gene expression by L1000 assay

Increased expression (158):
PSRC1, CCNB2, CBX3, DPY19L4, RACGAP1, TOP2A, HMGN4, CTCF, CAMKK2, HOXA10, TCEAL1, LCMT2, DEPDC1, HMGXB4, APEX2, ZWINT, VDAC3, ZBED5, NHLRC2, AURKA, ARB2A, ZMYM1, THAP12, TRMT1L, CCNB1,
ULK2, KIFBP, SOCS5, LEPR, BMI1, ZMYM4, POLR2H, FEN1, CCNF, WRAP73, IL7, THYN1, INTS5, NSL1, DCUN1D1, TIA1, DIMT1, ZFYVE16, HAS2, KATNBL1, POLD3, PPP1R8, NUP54, AKAP10, GNG10,
PPIE, TOPBP1, TXNRD3, WSB1, TPM1, MAP3K7, KIF18B, ZNF148, NAE1, H2AX, CPPED1, RFC4, FGF7, ERLIN1, APPL1, SLC11A2, MRM2, CSTF1, DPM3, NUP42, NAP1L4, KLF3-AS1, ZNF248, PRPS2, GALNT1,
TMEM106B, SNX4, CDC20, NUCKS1, ECT2, HMGB3, CPSF4, MTMR1, FAM50B, CLASP2, TEX30, PPP4R1, VEGFC, C2CD5, DOP1A, TOP3A, STAG2, GZMB, MAGEF1, VAMP4, CHST12, CYP7B1, SYCP2, HPS6, LRCH3,
DUT, TRMT5, XPO1, CXCL6, ESRP2, SIX2, PART1, RMI1, KLF5, C5orf15, ZBTB22, TASOR, H2BC21, ZNF318, LBR, ATP7B, TMEM223, EPN2, ARFIP1, RCOR3, PTPN12, CDC7, ERCC6L, KRAS, GEMIN6,
CEP192, GPSM2, TMEM80, NELFB, SKP2, KAZN, USP22, MYBL1, VRK1, SCAND1, KLHL22, NCR1, GPR45, XCL1, GALE, SEPTIN7, POU3F4, MID1, KAT2B, BOLA1, COX16, EED, SHLD2, NPAT, IRF2,
ARHGAP21, UBA7, IFT46, RRM1, IFIT5, ZBTB14, DDB2, TRAPPC3

Decreased expression (158):
BAG3, HSPA6, HSPH1, HSPA4, DNAJB1, IQGAP1, HSPA5, ABHD4, HSP90B1, HERPUD1, DDIT4, CBX4, DNAJA4, DNAJB6, KRT75, CACYBP, DNAJA1, MLLT11, TSC22D3, HYOU1, DNAJB9, ATXN2L, CDK2AP2, HSPB1, CD5,
DNAJB4, IARS1, RSRC2, LDLR, PDIA6, COPG1, P4HB, MRPL18, CANX, SRP14, AHSA1, ATF4, DAP3, GRB10, IL36RN, SCD, ACLY, UBE2H, ADGRG1, RACK1, MAPRE2, HSPE1, XBP1, SLC8B1, KIAA0513,
MKNK2, ZFAND5, L1CAM, SEC31A, RNF10, CHORDC1, AFF1, OAZ1, ABTB2, NEFM, KLHL21, EIF5, SLC1A4, PPP1R15A, DNAJC2, CNTNAP1, CDKN1A, STAT3, CD27, ARHGAP32, NFE2L1, MBOAT7, ZNF473, PRDX6, HPSE,
TTYH1, SPAG9, NPIPA1, MAFG, P4HA2, SLC3A2, ULBP2, ZNF215, PHAF1, PDIA4, SSR4, EEIG1, KRT76, CEBPB, ALDH2, HMOX1, HSPA9, SLC7A5, GIT2, JOSD1, HPCAL1, GOSR2, TCP1, TFG, VPS53,
CARS1, SIX6, GPC4, ZNF557, ATF3, TOB1, CAMK2G, STAT2, NACA, IL1R2, SEC61B, SARDH, CBL, CDV3, UBA52, UBB, PELI1, LRRC59, GORASP2, ATP2A2, CTSE, ERC2, PLK3, RASL10A, KIF1A,
PSAP, GLUD2, TLE3, PKD1P1, PRDX1, TMEM151B, FICD, NINJ1, DAD1, GRPEL1, PRNP, DSTN, GNS, HSP90AB1, RBM39, RAB1A, TAS2R7, KRT2, ZNF778, JAKMIP2, YTHDC1, ARHGEF18, NCBP1, R3HDM4, CCT2,
ZFP36, ATP5PD, P2RY4, NELL2, TNFSF9, ISG20, DHCR7, MAFB
